Gene set: estradiol homo sapiens gpl91 eralpha gds884 chdir
Species: Homo sapiens
Database: Enrichr library Drug Perturbations from GEO 2014
Study: GDS884
Set type: genes differentially expressed after treatment with a drug or compound
Resource: http://www.ncbi.nlm.nih.gov/geo/

Up-regulated or higher (266):
PRKX, GREB1, RPS25, RPS23, BNIP3L, FN1, OGA, PAX8, CCNI, VDAC3, PODXL, GADD45A, GLB1, ATF4, AATF, MAF, PXDN, SDC3, KRT19, LDHB, TMED10, FAT1, AVPR1B, PDIA6, SMOX,
MAPK6, TPX2, VEZF1, PCNA, TBCD, RPL30, ATP6AP1, PRKAR1A, SUMO1, RRS1, PTTG1IP, SEMA3F, IER3, SDHA, XRCC5, LTA4H, SRRM1, AF055029, DNAJA1, FOXJ3, MYL12A, MANF, HERPUD1, NBPF10, GARS1,
SFI1, TNNT1, SRSF2, RPS6, ZSCAN12, STARD7, TMED2, CCND1, QSOX1, SRSF1, MUC3A, GDI2, JARID2, SEC23A, EIF4A3, COPS5, DDX21, AFG3L2, ADGRG1, ACTB, PTPN12, CCN1, ENPP2, AGO2, UBE2N,
NAP1L4, MT1E, PPM1D, HNRNPC, TGM2, SRP19, TYMS, SEPTIN9, RASGRF1, HERC2P9, UBC, ITGB1, 34164_AT, TRRAP, ITGA6, SEMA3A, GNB1, CDC37, SFRP1, TRIM37, LAPTM4B, YBX1, CIZ1, APLP2, DLG5,
EIF3D, SPTLC1, CGB2, ECHS1, CBX1, RPN2, PPM1A, PLEKHB2, BMS1, TFRC, MCFD2, ATP5PD, CD164, RARS1, MCL1, TOMM70, HSP90AB1, SSB, B2M, AP3D1, ZMYM3, SHOC2, LEPROT, POFUT2, MAP1LC3B,
TMX1, CHUK, DYNC1I2, CTTN, EIF3CL, TACC1, CNIH1, DNAJC9, HNRNPK, WDR1, LOC100130308, VAMP7, DNAJB6, EIF4G1, RPL23, DDX5, PRPF8, MXI1, ZMIZ1, SRSF3, YWHAQ, ZNHIT3, ARPC2, TAF7, EBNA1BP2,
ZC3H11A, ANOS1, UBA2, SEC11A, PCMT1, BMI1, SRSF6, BECN1, ZNF146, AASDHPPT, SLC39A14, B4GALT1, TCEA1, CSE1L, MBD3, H4C3, RPL3, FUBP1, NFRKB, ARL2BP, S100A4, PHGDH, IGHV4-31, TNFRSF10C, KAT2A,
SLC7A1, PDCD6, QRICH1, ALG8, LOC728844, KIF21B, SAR1A, RPL11, EIF4A2, COPA, FAM168B, STX16, HSP90B1, PSMB1, PSMA4, PRDX1, NUP50, FST, SERPINE2, CLSTN1, HNRNPA1, PPIE, RPS24, TFDP1, RTN4,
NHERF1, PSMD2, CCND2, ZNF22, DHRS2, HNRNPH2, CALU, EFR3A, HSP90AA1, RBBP8, YBX1P2, COX7C, LDHA, IGFBP5, HSPA8, TOB1, IARS1, SERPINA1, RPA3, MTHFD2, GRK5, MCM6, ARPC5, OTUD4, DDX3X,
W29045, CALM3, KARS1, POP7, CA12, PI4KAP1, RAC2, TIMP1, RHOBTB3, MDH1, NDN, PDIA3, SEC22B, NCOA4, CTPS1, PSME2, MFN2, CYCS, USP7, NDUFS3, VEGFA, MLLT11, URI1, GLO1, CCT8,
LRIG1, PRPF40A, RPS3A, SLC30A1, COPS2, STAT1, ELOVL5, CARS1, SGK1, CAPN2, KIFC3, HSPA5, YWHAZ, SLC39A6, PSMD11, MAP2K1

Down-regulated or lower (106):
- TSPAN4 (tetraspanin 4)
- RPL27 (ribosomal protein L27)
- POLR2J (RNA polymerase II subunit J)
- PLEC (plectin)
- MT1B (metallothionein 1B)
- TKT (transketolase)
- RBP1 (retinol binding protein 1)
- COX6A1 (cytochrome c oxidase subunit 6A1)
- CD70 (CD70 molecule)
- KRT18 (keratin 18)
- GNAI2 (G protein subunit alpha i2)
- NME2 (NME/NM23 nucleoside diphosphate kinase 2)
- GUK1 (guanylate kinase 1)
- CAVIN1 (caveolae associated protein 1)
- RPLP0 (ribosomal protein lateral stalk subunit P0)
- GSTP1 (glutathione S-transferase pi 1)
- XRCC1 (X-ray repair cross complementing 1)
- KDELR1 (KDEL endoplasmic reticulum protein retention receptor 1)
- WAS (WASP actin nucleation promoting factor)
- GNB2 (G protein subunit beta 2)
- COX4I1 (cytochrome c oxidase subunit 4I1)
- EEF1A1 (eukaryotic translation elongation factor 1 alpha 1)
- MT1A (metallothionein 1A)
- SFN (stratifin)
- RPLP2 (ribosomal protein lateral stalk subunit P2)
- TAGLN2 (transgelin 2)
- HINT1 (histidine triad nucleotide binding protein 1)
- FSCN1 (fascin actin-bundling protein 1)
- FAU (FAU ubiquitin like and ribosomal protein S30 fusion)
- ID3 (inhibitor of DNA binding 3)
- PABPC1 (poly(A) binding protein cytoplasmic 1)
- APRT (adenine phosphoribosyltransferase)
- RAN (RAN, member RAS oncogene family)
- EEF2 (eukaryotic translation elongation factor 2)
- RPL4 (ribosomal protein L4)
- RPL29P11 (ribosomal protein L29 pseudogene 11)
- EIF3B (eukaryotic translation initiation factor 3 subunit B)
- ANXA2P3 (annexin A2 pseudogene 3)
- PFN1 (profilin 1)
- RPL37 (ribosomal protein L37)
- RPL13A (ribosomal protein L13a)
- UBE2C (ubiquitin conjugating enzyme E2 C)
- RPS11 (ribosomal protein S11)
- TK1 (thymidine kinase 1)
- OAZ1 (ornithine decarboxylase antizyme 1)
- IL32 (interleukin 32)
- BLVRB (biliverdin reductase B)
- CDC20 (cell division cycle 20)
- P4HB (prolyl 4-hydroxylase subunit beta)
- RPS21 (ribosomal protein S21)
- LY6E (lymphocyte antigen 6 family member E)
- STRA13
- COX8A (cytochrome c oxidase subunit 8A)
- FTL (ferritin light chain)
- RPL23AP74 (ribosomal protein L23a pseudogene 74)
- RPL13 (ribosomal protein L13)
- PSMC4 (proteasome 26S subunit, ATPase 4)
- RPLP1 (ribosomal protein lateral stalk subunit P1)
- GPX1 (glutathione peroxidase 1)
- SQSTM1 (sequestosome 1)
- HDGF (heparin binding growth factor)
- RPSAP19 (ribosomal protein SA pseudogene 19)
- CAPNS1 (calpain small subunit 1)
- PCBP2 (poly(rC) binding protein 2)
- FLNA (filamin A)
- RPL37A (ribosomal protein L37a)
- RPS17 (ribosomal protein S17)
- RPL35 (ribosomal protein L35)
- ID1 (inhibitor of DNA binding 1)
- KRT81 (keratin 81)
- UBA1 (ubiquitin like modifier activating enzyme 1)
- CDKN1A (cyclin dependent kinase inhibitor 1A)
- USP22 (ubiquitin specific peptidase 22)
- HMGA1 (high mobility group AT-hook 1)
- HSPB1 (heat shock protein family B (small) member 1)
- ATP6V0C (ATPase H+ transporting V0 subunit c)
- LOC100130553
- SLC25A1 (solute carrier family 25 member 1)
- S100A2 (S100 calcium binding protein A2)
- SLC25A6 (solute carrier family 25 member 6)
- AP1S1 (adaptor related protein complex 1 subunit sigma 1)
- NDUFS6 (NADH:ubiquinone oxidoreductase subunit S6)
- MT1P3 (metallothionein 1 pseudogene 3)
- ACVR1B (activin A receptor type 1B)
- ZYX (zyxin)
- RHOA (ras homolog family member A)
- CYB5R3 (cytochrome b5 reductase 3)
- S100A11 (S100 calcium binding protein A11)
- ARAF (A-Raf proto-oncogene, serine/threonine kinase)
- EEF1D (eukaryotic translation elongation factor 1 delta)
- ITGA3 (integrin subunit alpha 3)
- RPL38 (ribosomal protein L38)
- TRIP6 (thyroid hormone receptor interactor 6)
- RPL18 (ribosomal protein L18)
- PKM (pyruvate kinase M1/2)
- TSPO (translocator protein)
- RPS2 (ribosomal protein S2)
- RPS10 (ribosomal protein S10)
- MT1F (metallothionein 1F)
- TUBB4B (tubulin beta 4B class IVb)
- TUBB3 (tubulin beta 3 class III)
- TMSB10 (thymosin beta 10)
- EIF4EBP1 (eukaryotic translation initiation factor 4E binding protein 1)
- PTMS (parathymosin)
- GAPDH (glyceraldehyde-3-phosphate dehydrogenase)
- MIF-AS1 (MIF antisense RNA 1)
